Organism: Homo sapiens
Source: Harmonizome dataset Carcinogenome Chemical Perturbation Carcinogenicity Signatures
Set type: small molecule perturbation
Association: gene-small molecule perturbation associations by differential expression of gene following small molecule perturbation
Measurement: gene expression by L1000 assay

Increased expression (685):
ABHD4, TRIB3, CDPF1, TOMM34, CTSL, INPP1, FHL2, YARS1, CHAC1, SARS1, SQSTM1, TXNRD1, IER3, GARS1, MAPK13, MTHFD2, IFRD1, IL4R, SPSB1, SERPINE1, MBD1, TXNL1, YIPF4, TRIB1, RPL39L,
MAFG, H2BC21, LRP10, ATP6V1H, LOC128125814, RMC1, SQOR, ZFP36, TIPARP, MOSPD1, AARS1, SERPINB8, TUBB6, CABYR, CSRNP2, NARS1, FUT1, VAT1, MAPK12, GRB10, NUDT9, WDR13, RHBDF1, ASNS, GPC1,
TNFAIP8L2-SCNM1, HSPBAP1, SERPINB2, TRIM13, TERF2IP, PTPRT, REXO2, PRSS8, HMOX1, STK17B, CCDC91, ARC, PIK3CA, VTCN1, LAMTOR3, ALOXE3, TIMP2, TOLLIP, OSBPL2, EHD4, NT5E, GBE1, BUD31, RNF25, DDIT4,
DYNLT1, SLC3A2, RPF1, SCPEP1, MAP1LC3B, MINDY1, VAC14, PRSS3, LY6G6C, CDC42EP2, UCHL3, SH3GLB1, GBA1, GCC1, RPS6KA2, GTPBP2, DUSP11, HECTD3, TMEM40, STYXL1, GSTT2B, LIN37, EIF3G, NANOS3, LRRC42,
BECN1, MTX2, KCMF1, KIAA0319L, RUFY1, WDR7, FOSL1, THBD, IL37, ITPKC, DDX27, PMAIP1, RNF19B, ADGRL4, PRRG2, USP3, EDN2, TUBA4A, RGL2, MEAK7, PFKM, SMARCAL1, ERCC1, NAMPT, LOC100652777,
S100A14, BLVRA, KLRC3, HPSE, UGT1A8, EHF, TXNL4B, RTCA, ADAM9, EPS8L1, S100A11, EGF, ELF5, RGS16, CARS1, NOTCH2NLB, LOC102724428, UPK1A, MCCC1, PHF20L1, TIMM22, PSMD2, ATF3, ITGA5, UBAP1,
IER5, ARHGEF5, SCGB2A2, SP100, BCR, EREG, GTF2B, AIRIM, CDCP1, AQP3, ADGRF5, RNF39, ZNF79, MEF2B, CYP4B1, LALBA, SCRN1, STRN4, TAF2, SPINT1, MAP7D1, VEGFC, EGR1, MYH4, SMAD3,
PDCD10, ARHGAP22, TGM3, SMURF1, CD9, CASS4, ICAM5, EMC3, GHITM, SURF2, BLCAP, CAMTA2, LY96, AK5, TIMP1, CCL8, PFDN2, GNA15, TREX2, RASAL1, EMC7, PHC2, ASPH, IL36R, SUPV3L1,
KCNJ1, CYB5R1, CSDC2, NR5A1, UGT2A1, GADD45A, TUFT1, TP53I3, PITX3, RAP1GAP, TMEM140, PARP8, SCGB1D2, SH2B3, STC2, MACO1, KLK5, B3GNT3, G0S2, QSOX1, CYP4F11, CUZD1, JMJD4, CLDN8, NUP58,
PFN2, PPP1R13B, UBE2Q1, CLK3, SRPX, LHX6, DSE, SDF2, PPP2R5E, UBE2L6, ZNF750, HIF1A, RRAGD, OSBPL1A, IPO13, ACOT8, H2AC6, MMRN2, BAD, TMEM127, HOPX, CALHM2, ZNF410, STYK1, WDR26,
DAGLA, RAB9A, CCR3, ANXA9, LAMTOR5, SH3TC2, KLRC4, GALNT14, LAD1, RTL8A, JUN, ARHGAP25, PPOX, RASL10A, CSGALNACT2, CIAO2B, FFAR3, LTBR, OSER1, CYP17A1, EVPL, GPN2, ASIC4, NOL3, SLC4A3,
RUSC2, ADIRF, KCNC4, MSTN, KIR2DL4, VPS37B, ARAP3, GLRX2, LRRN2, PRSS50, GAREM1, APOL5, PIK3R5, ZNF710, CHIC2, ABCB6, ABLIM3, ACVR1, H3-4, EIF2B4, PROCR, LY6E, GCLM, IQSEC2, S1PR5,
PAX1, DIPK1A, KCNE1, SIRT4, HSD17B1, NABP1, ISG20, PTK6, TM4SF1, SYBU, UCHL1, CLIP3, YPEL5, H1-2, COQ10B, FPR2, WWC1, PWP2, TM6SF1, PHEX, INSRR, NOP2, CBX4, HSPB3, IRAG2,
GP9, ATG16L1, MON1B, LYRM1, ZMIZ1, TRIP4, SDC4, ACOT9, SHBG, EIF6, C5AR1, NAV3, NOTCH1, ANXA8L1, GRIK3, TOR4A, RNF31, PADI4, HHIPL2, PDGFD, TNFRSF12A, RNF24, GBP2, TERT, EDN1,
ACTL7A, DLGAP3, SH3YL1, H2BC12, EMX1, COPS6, AREG, RBCK1, SLC16A5, AOX1, ZYX, PHLDA3, UMOD, RHBDL1, IL12RB1, ARHGEF7, EIF3H, ZFAND1, BMP10, LOC102725023, CEMIP2, OASL, PLA2G2F, HOXC5, ERO1B,
CRYBA2, SYNPO, PDE6B, CNKSR1, SLC35C1, YEATS2, LYZL6, AIFM2, CSRP1, DUSP4, UGDH, CCDC102B, CCDC28A, PTPRN, LIF, PRSS58, TSG101, AKR1C3, AKR1C1, PNMA8A, PAFAH2, NPFFR1, TREM2, ST8SIA2, CRYBG2,
EHD2, INHBB, PLEKHM1, EIF5A2, GABRP, DUSP5, MTERF4, SPG21, CLEC2D, METTL25B, TES, ULK1, WT1, AOC2, RPGRIP1L, EPHA2, PI4KB, BLNK, NDOR1, PRR15L, EMCN, RBM47, BLVRB, IL1B, TSPO,
PMP22, MAP2K1, PRKD2, MMP23B, ZSCAN9, CPLANE2, HOXD3, ADM, TBCEL, BTG2, TRIM62, HOXB8, KPLCE, OPRPN, RECK, MOK, GHR, STAT4, ANGPTL4, UBQLN2, GLB1L2, IL19, SIGLEC5, FMNL3, GRAMD1C,
IFT56, NOS1AP, PLAAT1, RAB3B, IFIT3, ZNHIT2, CALY, NQO1, ARFGEF1, TMC7, TMEM59, CD163L1, LDOC1, ELOVL1, MRLN, CSN1S1, PELO, MICALL1, KEAP1, ATP6V1C1, FAM234B, ITGB5, STN1, ZNF250, KLHL21,
ZFYVE26, MYO3A, PLA2G4C, CLEC5A, FEV, STX4, KLRC4-KLRK1, PPL, UPP1, HOXD1, FECH, FAM110D, PLGRKT, KIR2DS4, TPP2, SNCG, IRAK1, ZNF415, SCAMP5, MBOAT7, EFS, PLK3, DAPL1, KRT5, MISP,
CBX6, CYTH2, WASHC5, SCN3B, FSD1, MOCS1, TACR3, CHRM4, LDHB, RAP1GAP2, BYSL, ABCC8, PNPLA6, IL15RA, WDR37, CRABP1, CLIC2, EPAS1, FAM204A, NPHS2, CAPN11, LAMP5, TM2D1, PRSS22, CASC3,
VWF, SLC35F6, DOT1L, FKBPL, PHLDA2, GPR87, RGCC, ATOSB, TNFRSF10D, CDSN, ELMO3, FOSL2, MED9, SLC15A3, SFT2D2, TTC22, PTGS1, MAST4, ZNF239, SHB, BTG3, LYPLA1-TCEA1, ELL, CELA2A, CELA3B,
BACH2, DAD1, SSTR4, IFIT2, PDE2A, SLC7A11, SCRT1, AKR1B1, RUNDC3A, MT1G, PSORS1C1, CRISP2, PTGER1, MMP17, TUBAL3, FLNC, CRHBP, STEAP4, GJB5, PEX2, ANXA4, LARP6, TMBIM1, TGFA, GGT5,
CLDN7, RIOK3, ADAM8, MFSD6, SLC7A4, ARHGAP8, SLC35G2, AMPD1, CDKL3, ANO2, CSF2RA, KRT37, RLN2, STX12, TMED5, PCSK2, STAP2, NECAB2, STUB1, VPS16, TEAD3, SLC5A2, PARP6, KIR2DS2, GLTP,
PLAUR, NPTX2, OLAH, EPN3, UBE2B, PRKCD, PCDHGA5, B3GALT4, TMEM164, DNAJA3, GNAZ, THRB, CMAS, ARHGAP9, ACOX3, RTP4, NCKAP1, FRY, SH3BGRL3, SLC25A16, PDCD4, WNT6, NRDE2, PRAMEF10, YY1AP1,
KIR3DL1, SLC49A3, KCNJ8, STAP1, ANGPTL2, CELA2B, TNPO3, PLSCR3, DTX3, DUSP28, YTHDF1, MC3R, SNAI2, KCNMB3, RRAGC, FABP4, CPA1, ALDH3A1, WDR83OS, PPP1R15A, SCG5, GNG11, ARHGEF2, SEMA4A, CD8A,
ZNF804A, ECHDC3, HECA, AQP2, VLDLR, PEX19, PER1, KCNS3, ALAS1, CSNK1E, EXOC1, KRT19, EPHB1, SLCO3A1, CKMT1A, KYAT3, DHRS9, GFRA4, PRRG3, STX1A, NRP1, RAB8B, TCF21, CAMK1D, GABRG3,
TH, DYRK4, NDUFAF1, RTN2, TIMM10, SLBP, CTRC, GSR, C2CD2, MPRIP

Decreased expression (697):
APOA2 CCNA2 ASF1B TOP2A BIRC5 MCM3 LBR C5 PROS1 FDFT1 PDLIM1 EZH2 KIF20A MCM10 MPC2 CCNB2 DLGAP5 B4GAT1 CDK1 EPB41L2 STMN1 DHFR KIF4A CDC45 C2CD5
PROM1 MCM5 NUSAP1 HMGCR HMGCS1 HMGA2 CCNB1 PLK1 AAAS KIF11 RACGAP1 MYBL2 CXADR PYGL FEN1 KIF15 TRMT5 TMEM97 NUP85 VRK1 RBM14-RBM4 SOAT2 SLC37A4 SLC25A1 ASGR1
RHOB GINS2 TPX2 DUT CDC6 THAP11 USP1 SPAG5 CDCA4 SLC27A5 F7 RPS4Y1 CKAP2 CDCA3 SH3D19 PSME2 HMMR SRSF1 POLA2 RRM1 ELOVL6 PCLAF SPC25 B4GALT6 SLC35B1
CKB BRCA1 PM20D1 PECR RFC2 ANG NCAPG2 HMGN2 MCM6 NNT SNX7 CDC20 PGM1 PCBD1 NASP CENPN CDC25C MCUR1 LMNB1 ZWINT APOH AKR1D1 XPO7 UNG IL17RB
TRIP13 GPHN POLA1 KIF22 RFC3 ASPM RHBG MACROH2A2 KIF23 PRPSAP1 NUDT1 HOXA7 CHAF1B PLK4 DEK MCM7 CENPA ZNF443 COMMD3-BMI1 PAFAH1B3 HADH XPO1 CD99 KDELR2 LRRC59
ANAPC15 PHB1 CRTAP SRSF2 PAGR1 SHCBP1 CCL16 AURKA CDKN3 SLC25A40 PGGHG PRC1 ERCC6L HPR OBI1 MTHFD1 KLHDC2 FBXO5 PNPLA3 PBK ZNF652 DNAJC15 DNMT3B UXT CENPM
ZWILCH SERPINA10 LIME1 FABP1 PSIP1 RETREG1 NEK2 PRKCB SRSF3 NCAPH CASP3 MAD2L1 OIP5 RAB4A HMGB2 RFXAP UQCRC2 CALCA S100B BLM TTK ALDH18A1 VKORC1 HNRNPR TMPO
BANF1 GLUL SRP9 LGR5 FRS2 PGAM4 LTB TAF9B TLE1 SIK2 KIF18A GINS1 SLC26A2 HACD3 DONSON PDSS1 NME4 TSR2 ITIH2 PIPOX EHHADH A1CF CHRNA5 FERMT2 BORA
VDAC1 ZIC1 POLR3D C4BPB DEPDC1 GYG2 POLR1A PARP16 HSPD1 MAP4K1 CES3 PJA2 UBR7 LIPC PDK2 TF HMGB1 MVD HJURP WDR82 RRM2 LYZ DNAJC9 LAX1 GAS2
MTTP BCLAF1 ITGAE RNASE4 IQGAP2 CENPU NFKBIA SERPINF2 CCDC86 CENPE CPVL CFAP20 DCK NSMCE4A ALDH7A1 HELLS ATAD5 IDI1 CNNM3 NUDT15 FANCI SEPTIN6 SERPIND1 HNRNPF IGFBP2
MAP3K4 H2AX RMI1 ISOC2 BTN3A2 PRCP RUNX3 H2AZ2 CHURC1-FNTB SLC30A10 CPB2 ORC6 MKI67 SEC23A DTL HSD17B8 EFEMP2 GDPD5 URM1 ASH2L MDH1 NUCB2 SUZ12 NPR2 TUBB4B
ARGLU1 COL5A1 MIS18A ATP6V0E2 MRS2 GTF2I PSRC1 RAB33B ZAP70 CHMP7 LSM4 SMC3 SLC46A3 BNIP3L IL2RG OCEL1 DIXDC1 NT5DC2 TMX1 GJB1 CAPNS1 PPP2R5D PCM1 SCARA3 IFITM1
PEAK1 PSME1 NUP160 ADI1 FBXO31 CDK2 DAG1 SDF2L1 AKR7A2 MGST2 FAM169A GDI2 INTS3 PDK3 PEBP1 FANCC PPP1CA AHSG EVL SORD SMC4 SPOP PCP4 CD3D TK1
TTC38 HNRNPA2B1 HNRNPUL2 NUP62 CAPZB MAZ MPHOSPH9 CD83 GALK1 NREP MOGAT2 UTP18 GMDS IFITM2 ITIH3 GINS3 YEATS4 ZBED1 FADS2 MIS12 MBNL3 ADH5 FUS CHAF1A MNS1
MAGT1 COPZ1 PIGZ RBMX ODAM P4HA1 SEPHS1 RBBP7 POGLUT2 DCLRE1B MRPS7 FRAT2 CEP43 CYP7A1 ISOC1 ALG8 GTSE1 GCSH STK32B LSM2 KPNA2 MLLT10 NAP1L4 SNRPA ABHD17A
SCD ACADS APOM FKBP3 MRPL23 KHK FAM120C FANCG PIMREG CENPS-CORT KAT7 TXNDC5 NEMF KANSL1 ANKRD10 R3HCC1 KIFC1 SAMD14 CARHSP1 ARL6IP1 SHQ1 SAC3D1 DCAF6 GLO1 LYSET
CCDC85B IPO5 SLC38A3 PPM1H LTF MTUS1 APOC3 CCDC170 PLA2G2A SLC17A2 LSM6 PRKAB2 LLGL2 LANCL1 PPP1CC NUCKS1 MCMBP MTMR4 SNX5 ZNF184 PLCG1 PRMT1 HTD2 KIF20B CNPY2
NPTX1 RSAD1 MLEC APOC2 SYNE2 PTPRG MTR FANCA PRKACB MSH2 PTGES3 ELSPBP1 HMGN1 PDIA5 BMP4 LIMS2 TKFC GPC4 DENND1C ABCG5 CDK6 SLC35A5 CDO1 HPD RPS6KC1
SULT1B1 OPA3 SERPINF1 POLE3 RFX7 DCTPP1 DHRS11 SLC39A14 CENPI TRAF1 UBE2C KIF18B SUV39H1 CMTM6 OLFM4 CLINT1 ERLIN1 MEP1A ASB9 PLAC8 SARS2 MAGED1 LCAT ALDH4A1 UGGT1
XRCC1 PDF HSP90B1 BMP1 TDRD3 SIVA1 NUBPL RNF167 POLE ERG28 TRIM28 ADH6 CYP27A1 KIF2C PAXIP1 PRUNE1 HSPB2 GALE APOA1 CYP4F12 TBC1D12 TFAM HLA-DRB4 MKS1 MREG
NAA15 PRKAG1 CASP8AP2 KCNK10 NCOA4 ANP32E HACL2 SERINC5 CCDC15 SLC2A4RG GPC3 SCML2 BTBD3 CSGALNACT1 CDC23 RFWD3 TIMELESS LOC112694756 PTTG1 MIS18BP1 HMG20A SERPINA7 ASPSCR1 ZNF318 KANK2
ASGR2 YIF1A DBF4 AOPEP SLC25A20 PRR11 ALG12 DHCR7 ALDH1B1 PCYT2 CCDC106 TARBP2 ZMYND11 TLE5 GOLPH3 ZNF266 NONO GLRX5 TIA1 ACACA HNRNPDL NFIL3 NUP210 MATR3 UBE2NL
NT5C MFHAS1 PGM3 DDX5 VAV3 ACTR1B FUT4 UBP1 MYLK NCAPD2 CHEK1 CD2 AP3B1 SPOUT1 COMMD3 EDIL3 ATP5MC1 SPDL1 PCDHB3 SELL CFI NHERF1 MYCBP HSD17B7 PHB2
NFYB SLC2A2 RABL6 IARS2 OXSR1 ACOX2 NMRK2 MSMO1 SUMO2 ARB2A EXO1 FGF17 SMCO4 AHCY ENO2 DECR2 UGT2B28 VDAC3 INPP5A HIRIP3 PRPF19 HAUS5 TACC3 ZBTB32 NUP43
CYP26B1 CDK2AP2 SLC22A7 PPP1R8 CASP7 PDHB MTF2 C8A TM4SF5 CER1 MOCS2 EPN1 ZNF384 PDSS2 PDE3B SETD3 COBL APBA1 TFF1 P4HB FN3KRP ELF2 IMPA2 SLC35A1 ACOT7
FIRRM TDP1 NUP107 GPA33 MSH6 GPS1 PKIG MTCH2 RTRAF AK4 SMARCA1 RPH3A CHL1 LIN7C NUP133 UQCR10 CRLF1 ZBTB14 SCML1 TM7SF2 HAT1 PURA DHCR24 CALM1 TMEM214
AURKC ASRGL1 DMBT1 PPARGC1A HNMT SYT2 ZSCAN5A TCF7 TARBP1 ERH BIRC2 WDHD1 SLC25A2 RWDD3 INTS9 TBC1D9 CACNB2 ELAVL1 RNF144A CBX3 ATP5MC3 RPA3 DEXI AGGF1 ANP32A
SUPT16H PAH NARS2 COL5A3 CDT1 ANAPC5 TPPP GAMT HLA-F RALY KIF5B SNX10 ANKRD17 USP14 CAMKMT KDELR1 AKAP7 TTC3 DUSP9 ADGRA3 KIF1B MAPK6

Set: CRCGN015_HEPG2_48H:A14
2-amino-5-(5-nitro-2-furyl)-1,3,4-thiadiazole 32.15 um perturbation at 48 h in HEPG2 (Carcinogenome)
